# LJP006 MDAMB231 24H-celastrol-10

Organism: Homo sapiens
Source: Enrichr library LINCS L1000 Chem Pert
Set type: genes differentially expressed after treatment with a drug or compound
Resource: https://clue.io/

Up-regulated or higher (45):
- IL1B (interleukin 1 beta)
- STIMATE (STIM activating enhancer)
- ITM2A (integral membrane protein 2A)
- RGCC (regulator of cell cycle)
- RNF115 (ring finger protein 115)
- SYNE2 (spectrin repeat containing nuclear envelope protein 2)
- VWF (von Willebrand factor)
- KDM5A (lysine demethylase 5A)
- PGAP1 (post-GPI attachment to proteins inositol deacylase 1)
- PLA2G2A (phospholipase A2 group IIA)
- FRZB (frizzled related protein)
- BTG2 (BTG anti-proliferation factor 2)
- MT1F (metallothionein 1F)
- CPB1 (carboxypeptidase B1)
- PERP (p53 apoptosis effector related to PMP22)
- GGCT (gamma-glutamylcyclotransferase)
- ATF3 (activating transcription factor 3)
- MT1M (metallothionein 1M)
- SAT1 (spermidine/spermine N1-acetyltransferase 1)
- PPP1R16B (protein phosphatase 1 regulatory subunit 16B)
- GPNMB (glycoprotein nmb)
- ZFP36 (ZFP36 zinc finger CCCH-type)
- HLA-DPA1 (major histocompatibility complex, class II, DP alpha 1)
- HES1 (hes family bHLH transcription factor 1)
- PRAME (PRAME nuclear receptor transcriptional regulator)
- FAM107A (family with sequence similarity 107 member A)
- ID3 (inhibitor of DNA binding 3)
- HLA-DMA (major histocompatibility complex, class II, DM alpha)
- CXCL13 (C-X-C motif chemokine ligand 13)
- SERPING1 (serpin family G member 1)
- ASS1 (argininosuccinate synthase 1)
- HSPA1A (heat shock protein family A (Hsp70) member 1A)
- RGS5 (regulator of G protein signaling 5)
- SERPINF1 (serpin family F member 1)
- PTGDS (prostaglandin D2 synthase)
- C1QA (complement C1q A chain)
- RNF125 (ring finger protein 125)
- XIST (X inactive specific transcript)
- DUSP1 (dual specificity phosphatase 1)
- HLA-DQB1 (major histocompatibility complex, class II, DQ beta 1)
- ING3 (inhibitor of growth family member 3)
- ALDH5A1 (aldehyde dehydrogenase 5 family member A1)
- HLA-DQA1 (major histocompatibility complex, class II, DQ alpha 1)
- RBP4 (retinol binding protein 4)
- RBM34 (RNA binding motif protein 34)

Down-regulated or lower (31):
- ALCAM (activated leukocyte cell adhesion molecule)
- ARHGEF12 (Rho guanine nucleotide exchange factor 12)
- ASCC3 (activating signal cointegrator 1 complex subunit 3)
- BNIP3L (BCL2 interacting protein 3 like)
- CAST (calpastatin)
- CEACAM6 (CEA cell adhesion molecule 6)
- CLIC4 (CLIC family member 4)
- CLTC (clathrin heavy chain)
- CPNE3 (copine 3)
- ETV1 (ETS variant transcription factor 1)
- IARS2 (isoleucyl-tRNA synthetase 2, mitochondrial)
- LBR (lamin B receptor)
- MARCKS (myristoylated alanine rich protein kinase C substrate)
- NEK7 (NIMA related kinase 7)
- NNT (nicotinamide nucleotide transhydrogenase)
- NR2F2 (nuclear receptor subfamily 2 group F member 2)
- PDGFC (platelet derived growth factor C)
- PDLIM5 (PDZ and LIM domain 5)
- PLAC8 (placenta associated 8)
- RAB31 (RAB31, member RAS oncogene family)
- RASA1 (RAS p21 protein activator 1)
- RNF11 (ring finger protein 11)
- S100A12 (S100 calcium binding protein A12)
- S100A9 (S100 calcium binding protein A9)
- SPCS3 (signal peptidase complex subunit 3)
- TCN1 (transcobalamin 1)
- TFPI (tissue factor pathway inhibitor)
- UBE3C (ubiquitin protein ligase E3C)
- USO1 (USO1 vesicle transport factor)
- XK (X-linked Kx blood group antigen, Kell and VPS13A binding protein)
- XPO1 (exportin 1)
